# Mapping Allelome Tissue-Specific Allelic GSE75957 26

Organism: Mus musculus
Source: Enrichr library RNAseq Automatic GEO Signatures Mouse
Set type: genes differentially expressed between conditions of a GEO RNA-seq study

Up-regulated or higher (250):
2810459M11Rik, Aass, Abcb10, Abcb4, Abcg2, Acaca, Acsl5, Acss1, Add2, Adrb2, Akr1c19, Alas2, Alcam, Alms1, Ampd3, Ank1, Ankle1, Anln, Apol8, Arl4a, Asf1b, Aspm, Atad5, Atp11c, Atp7b,
Atp8a1, Azin1, Bard1, Baz1a, Bcl11a, Bcl7a, Birc5, Blvrb, Bmp2k, Brca2, Btk, Ccdc18, Ccdc92b, Ccna2, Ccnb2, Cd24a, Cdh2, Cdkn2c, Cdkn2d, Cdkn3, Cenpe, Cenpf, Cep128, Cep152, Cep295,
Chac2, Chek2, Cip2a, Cks2, Cldn13, Cmas, Colec10, Colec11, Cop1, Coro1a, Cpox, Cracd, Creb3l3, Creb5, Cryz, Ctsc, Ctse, Dck, Dek, Dennd2c, Dennd2d, Depdc1a, Depdc1b, Dhrs11, Diaph3,
Dnah14, Dnajb4, Dnajc19, Dnajc22, Dock2, E2f2, Ect2, Ehbp1l1, Epb42, Epor, Ermap, Esco2, F13a1, Fabp5, Fam241a, Fbxo7, Fech, Fn3k, Fn3krp, Fras1, Gata1, Gclc, Gcsam, Gdf2, Gfi1b,
Gid8, Glud1, Gm10177, Gm21769, Gm28438, Gm6166, Gpr155, Gpsm2, Gpx1, Gstp1, Gypa, Gypc, H1f2, H1f4, H2-T24, H2ac10, H2ac11, H2ac13, H2ac15, H2ac8, H3c15, H3c2, H3c7, H3f3a, H4c4,
Hacd4, Hace1, Hba-a1, Hbb-bs, Hdac11, Hemgn, Herc1, Hmbs, Hmgcs1, Hmgn2-ps, Idi1, Ifrd2, Ints6l, Itga4, Kcnn4, Kel, Kif11, Kif14, Kif18a, Klf1, Knl1, Lcorl, Lect2, Lyl1, Lyve1,
Macir, Map3k20, Marchf2, Mbnl1, Mfsd2b, Mindy2, Mis18bp1, Mki67, Mmd2, Mns1, Mpst, Msmo1, Mtrnr2l7, Mttp, Mylk3, Nadk2, Naip2, Narf, Ncapd2, Ncapd3, Ncoa4, Nfe2, Nipsnap1, Nnt, Nt5c3,
Nuf2, Nup210, Nusap1, Nxpe2, Ogfrl1, Otub2, Pah, Parpbp, Pbx3, Pcsk9, Pkhd1l1, Pnpo, Ppm1e, Prc1, Prkcq, Prokr1, Psat1, Psme4, Pycard, Rab3il1, Rabgap1l, Reln, Rhag, Rhd, Rhobtb3,
Rlig1, Rnf123, Rpl10-ps3, Rps18-ps3, Sass6, Scoc, Sla, Shmt1, Slc14a1, Slc25a15, Slc25a37, Slc26a1, Slc41a3, Slc43a1, Slc4a1, Slc66a2, Snca, Sp4, Spag5, Spc25, Spire1, Spta1, Sptb, Ssbp2, Steap2,
Stom, Svip, Tal1, Taok3, Tarbp1, Tceal8, Tcf19, Tent5c, Tfdp2, Tifa, Tmcc2, Tmod1, Tnfrsf14, Trak2, Trgc1, Trim10, Tspan8, Tspo2, Tuba4a, Tyms, Uros, Vav1, Yod1, Zeb2, Zfp800

Down-regulated or lower (250):
Xlr3d-ps, Tubb4a, Fhl2, Itga3, Plcd3, Zfand2a, Slc30a4, Kctd17, Ddr1, Kdsr, Dlg5, Krt18, Traf3, Cnksr1, Dgkk, Slc5a6, Ccser1, Slc7a5, Wwc2, Rpl39-ps1, Pard6g, Nucb2, Tgm2, Unc5b, Dynll2,
Gm4875, Lnx2, Msrb3, Plekhd1, Col4a2, Epn2, Dlgap4, Magel2, Pgc, Zxdc, Phf13, Jup, Rap2c, Btbd3, Cdh5, Smurf1, Cc2d1a, Igfbp2, S1pr2, Pard6b, Slc6a8, Sema4d, Kremen1, Trpv2, Klf8,
Stx4a, Galnt18, Hsp25-ps1, Atp9a, Zbtb47, Il2rg, Iffo2, Septin4, Oas1c, Fblim1, Jag2, Jun, F2rl1, Gab1, Ralgds, Synb, Gm27179, Ppfibp2, Tgfbr3, Kazn, Itpkb, Cnn2, Rflnb, Pex14, Bst2,
Map1b, Igsf8, Slc45a4, Creb3, Klk6, Zfp185, Gkap1, Mgat5, Adam19, Pdlim1, Slc2a12, Sh3tc1, Cryab, Elf3, Lamb2, Sestd1, Gja4, Kcnc4, Parm1, Rtl8a, Vat1, Myo1c, Inppl1, Wwtr1, Krt8-ps,
Rps25-ps1, Pdpn, Plvap, Pcgf5, Limk2, Slc26a4, Peg10, Wscd2, Dsc2, Kif26a, Metrnl, Sparc, Serpine2, Tdrp, Srgap3, Dlg3, Zxdb, Prr5l, Plagl1, Slc9a5, Rtl8b, Hs3st1, Sgk2, Smtn, L1td1,
Epop, Dysf, Adamts4, Map9, Klf11, Pkp3, Rnd2, Rbms2, Pip5k1a, Amotl2, Caskin1, Tead3, Map4k4, Pdcl3, Abcb1a, Sema3g, Rpl23a-ps3, Manbal, Mvp, Niban2, Stk40, Abcb1b, Maoa, Tfeb, Kirrel1,
Tbc1d10a, Rtp4, Gm15542, Smpd1, Palm, Pdgfb, Gm10241, Ankrd35, Lmod1, Lzts2, Zbtb10, Atxn10, Pced1b, Tjp2, Cldn7, Stx3, Slc27a3, Syngr1, Sema4c, Ripor1, Tspan9, Cyb561, Sipa1l2, Ahcyl2, Afap1l2,
Krt78, Rab11fip4, Acvr2b, Tead4, Kif13a, Krt8, Ptpn23, Pip4k2c, Sack1g, Myom3, Arrdc4, Tinagl1, Stard8, AU015836, Ttc7b, Chrdl1, Scamp4, Git1, Efr3b, Wfdc2, Flnb, Mrps6, Dusp5, Ppp2r2c, Tns3,
Ldhb, Slc26a2, Anxa5, Snx9, Basp1, Glis1, Batf3, Sin3b, Sema3e, C1qtnf6, Gcm1, Prkch, Irx3, Trim6, Serpinb9, Mpzl1, Cd63, Hic2, B4galt4, Clip2, Nectin2, Gm13341, Prkce, Afap1l1, Mta3,
Vstm4, Plekhg2, Yap1, Gata2, Hmgn5, Tmem109, Atmin, 9930012K11Rik, Naga, Acvrl1, Osbpl2, Cuedc1, Liph, Crtap, Sparcl1, Csnk1e, Fhod1, Lima1, Lama5, Atp11a, Bcl2l2, Amot, Abcd4, Bclaf3, Slc4a2

Study: GSE75957
